3d CAF
Rattus norvegicus, Enrichr library TG GATES 2020

Set type: genes differentially expressed in rat or human cells and tissues after a compound
Resource: https://toxico.nibiohn.go.jp/english/

Genes (356):
Ackr3, Ackr4, Acsl3, Actg1, Acyp1, Adh4, Afg1l, Afmid, Akip1, AMD2, Amh, Ankrd11, Anxa1, Anxa2, Ap5z1, Arhgap11a, Arhgef26, Arl4a, Arrdc3, Aspm, Atp11c, Atp2b2, Atp7b, Aurka, Aurkb,
Baiap2l1, Bcar3, Bcl2l11, Bcl3, Bdh2, Birc5, Bmal1, Bub1, C2h4orf46, C5h1orf50, Cacna1f, Cacng5, Cadps2, Card10, Cbx5, Ccn2, Ccna2, Ccnb1, Ccnb2, Cct8, Cdc20, Cdc42ep4, Cdc45, Cdca3, Cdkn3,
Cenpf, Cenpk, Cenpn, Cep152, Cgn, Chek1, Cidea, Cish, Cks2, Clec14a, Clec4a1, Clec4a3, Clybl, Cmya5, Col13a1, Col1a1, Col26a1, Cotl1, Cpt1a, Crebrf, Crem, Cry1, Csnk1g3, Csrp1, Ctla2a,
Ctps1, Cuedc2, Cxcl9, Cybb, Dapk1, Dbp, Ddx39a, Depdc1, Dph5, Dscc1, Dusp1, Ect2, Edc3, Edem1, Egln1, Egr1, Ehbp1, Elfn2, Emp1, Enc1, Enpp2, Epha3, Ermp1, Esm1, Etfbkmt,
Extl1, Ezh2, Faap100, Fabp5, Fabp7, Fam111a, Fgf21, Filip1l, Fkbp4, Fkbp5, Flcn, Fndc4, Frat2, Fxyd5, Galnt18, Gas6, Gca, Gck, Ggact, Gimap4, GM44505, Golim4, Golt1a, Gpam, Gpnmb,
Gpr146, Gpr68, Gprc5c, Gpx2, Gskip, Gstp3, Hdhd2, Herpud1, Hes1, Hmmr, Hpf1, Hsd11b2, Hsd17b2, Hyls1, Icam1, Ier5, Ifit3, Ikbip, Il1a, Il1b, Il6r, Ilf3, INF2Q, Inhba, Inhbc,
Insrr, Ip6k2, Itga5, Itga6, Itgav, Itgb3bp, Itsn2, Ivns1abp, Jade1, Jun, Kdelr3, Kiaa0040, Kif11, Kif20a, Kif20b, Kif22, Kif23, Klf13, Klf15, Klf2, Klf3, Klf9, Klhl18, Klhl22, Klhl24,
Knstrn, Lama3, Cdk1, Ldhd, Leo1, Lgals1, Lgalsl, Lmnb1, LOC100909928, LOC100910524, LOC102554796, LOC102555635, Loxl1, Loxl2, Lpin1, Lrig3, Lrp3, Lum, Map4k4, Mapkapk2, MCHM2, Mcm6, Med13, Mfrp, Mfsd2a,
Mgll, Mki67, Mlh1, Msantd3, Mt2, Mybl1, Dtnb, Myl9, N4bp2l1, Ncapd2, Nectin2, Nedd9, Nfil3, Nmnat3, Npas2, Nr0b2, Nr1d1, Nr1d2, Nr1i3, Nr3c1, Nrep, Nrip1, Nuf2, Nup210, Nupr1,
Nusap1, Olr59, Osbpl1a, P2ry2, Pak1ip1, Pald1, Patz1, Pbk, Pcdh18, Pclaf, Pde4b, Pde6g, Pdgfa, Pdgfrb, Per3, Pex19, Pgk1, Phlda3, Pik3r1, Pim3, Pkdcc, Pla2g12a, Pla2g4a, Plgrkt, Plk1,
Plxnb1, Pnrc1, Polg2, Poteml2, Ppara, Ppard, Prc1, Prim1, Prkacb, Proser2, Psat1, Pttg1, R3hdm2, Rac3, Racgap1, Rapgef5, Rbfa, Rbl1, Rcan1, Retreg1, Rgs16, Rnf125, Rnf144a, Rora, Rreb1,
Rrm1, RT1-Ba, RT1-CE5, Rusc2, S100a6, Sall1, Scd, Sdc1, Sdr42e1, Sh2d4a, Sh3bp5, Shcbp1, Siglecf, Simc1, Ska1, Skil, Slc16a6, Slc22a4, Slc25a32, Slc34a2, Slc38a2, Slc38a3, Slc6a6, Slc6a9, Smc4,
Socs2, Spc24, Spc25, Spon2, Spring1, Srsf1, Srxn1, Stard5, Stbd1, Stx2, Syt17, Tacc3, Tagln, Tbl1xr1, Tbl2, Tcf19, Tent2, Tjp3, Tk1, Tle1, Tmem252, Tnfaip2, Tnfsf13, Tob2, Top2a,
Tra2a, Trim36, Tspyl4, Ttk, Tubb2a, Tubb5, Tubb6, Uba7, Ube2c, Ubxn8, Ugt2b1, Usp2, Vasn, Vgll4, Vps33a, Vps37b, Vsig10, Wdr91, Wee1, Wsb1, Xiap, Zdhhc2, Zfp189, Zfp354a, Zfp367,
Zfp68, ZFP750, Zfp84, Zfp90, Zranb3, Zswim9
